Gene set: CPC009 VCAP 6H-BRD-K51377689-10.0
Species: Homo sapiens
Database: Enrichr library LINCS L1000 Chem Pert
Set type: genes differentially expressed after treatment with a drug or compound
Resource: https://clue.io/

Up-regulated or higher (21):
- AAGAB (alpha and gamma adaptin binding protein)
- ALDOB (aldolase, fructose-bisphosphate B)
- AMT (aminomethyltransferase)
- AMZ2 (archaelysin family metallopeptidase 2)
- CACNB1 (calcium voltage-gated channel auxiliary subunit beta 1)
- CANT1 (calcium activated nucleotidase 1)
- CASKIN2 (CASK interacting protein 2)
- CDHR1 (cadherin related family member 1)
- CHD8 (chromodomain helicase DNA binding protein 8)
- CLN3 (CLN3 lysosomal/endosomal transmembrane protein, battenin)
- CPNE6 (copine 6)
- DNPH1 (2'-deoxynucleoside 5'-phosphate N-hydrolase 1)
- DPY19L2P2 (DPY19L2 pseudogene 2)
- ERLIN1 (ER lipid raft associated 1)
- FN1 (fibronectin 1)
- KNOP1 (lysine rich nucleolar protein 1)
- LSM5 (LSM5 homolog, U6 small nuclear RNA and mRNA degradation associated)
- PARP2 (poly(ADP-ribose) polymerase 2)
- PTK2B (protein tyrosine kinase 2 beta)
- SYNGR3 (synaptogyrin 3)
- TMEM258 (transmembrane protein 258)

Down-regulated or lower (23):
- BMP7 (bone morphogenetic protein 7)
- OGT (O-linked N-acetylglucosamine (GlcNAc) transferase)
- KIAA0509
- HUS1 (HUS1 checkpoint clamp component)
- DNASE2 (deoxyribonuclease 2, lysosomal)
- KXD1 (KxDL motif containing 1)
- EDEM1 (ER degradation enhancing alpha-mannosidase like protein 1)
- NUS1P3 (NUS1 pseudogene 3)
- RECK (reversion inducing cysteine rich protein with kazal motifs)
- EIF1 (eukaryotic translation initiation factor 1)
- GZMK (granzyme K)
- GAPDH (glyceraldehyde-3-phosphate dehydrogenase)
- CALU (calumenin)
- DSN1 (DSN1 component of MIS12 kinetochore complex)
- DKFZP434A062 (uncharacterized LOC26102)
- MAP7D1 (MAP7 domain containing 1)
- DTX2 (deltex E3 ubiquitin ligase 2)
- DPF2 (double PHD fingers 2)
- H2BC8 (H2B clustered histone 8)
- C3 (complement C3)
- AKAP13 (A-kinase anchoring protein 13)
- YRDC (yrdC N6-threonylcarbamoyltransferase domain containing)
- RFC2 (replication factor C subunit 2)
